Srrm4 Regulating Microexons Circular GSE148813 1
Homo sapiens, Enrichr library RNAseq Automatic GEO Signatures Human

Study: GSE148813
Set type: genes differentially expressed between conditions of a GEO RNA-seq study

Up-regulated or higher (250):
TMCO4 LAMA1 PALD1 MIOS BOD1L1 COL4A6 RP5-1187M17.10 ZIC2 EME1 JAK1 RBM12 TSPYL2 ALDH18A1 ALDH1A3 CCDC85B ZNF853 RP11-368J21.3 SOX4 PXDN SLC39A1 MTND2P28 KLHL12 IWS1 ANTXR1 ANKRD63
TNPO3 KIF1C GAS1 SLX1B USP28 JUND RPS6KA2 FZD9 CFAP184 ANXA2R VCL COL4A5 PLLP ATF6 NDST1 NECAP2 HK2 MBTPS2 GALNT2 RAG1 USP18 TMEM63B CEBPB RP11-159D12.5 HHAT
NRARP EPX SMG1P4 HOMEZ MAN1A2 ULK3 SP9 TCAF1P1 DENND5A LTBP1 LINC02693 E2F7 UST SLC37A1 SLIT2 SOX21 RP11-603J24.9 SNX29 IRGQ COL4A1 DAB2 SNX18P12 HSPA5 FOXD3 PRKAG1
OXSR1 FAM131B PCK2 SEPTIN8 ADAMTS1 RETSAT ZNF862 TVP23C-CDRT4 SLC25A13 B3GALT6 AP3B1 ACOT2 PPEF2 ENO1P4 NKX2-4 HMX1 PXDC1 C1orf74 PC ULK4P2 NT5C1A GRAMD4 AC037459.4 BCAS3 WRNIP1
HS3ST3A1 LAP3 LHFPL6 ANKRD1 MAF LOC102724560 BMS1P7 FBN2 NAT14 RAB4B-EGLN2 PRKAR1B DNAAF19 SPTB CIRBP UBE2Q2P6 NR2F6 RBFOX2 SF3B3 FLOT2 BAK1 GRHL3 RP11-848G14.2 TCAF1 BZW1P2 KAT14
ATP5PD SLK GOLGA2 SEPTIN2 DCAF11 ZBTB9 PRR7 NDRG3 SLC35B2 GSN PEX5 H2BC27P COL5A2 C14orf132 RFX5 FAM197Y9 CKAP5 ZFP91-CNTF MYO5B RPP25L RP11-449H3.3 HSP90AA1 BMP2 CHD1L WASHC5
RHOB ARHGAP24 TECPR2 RPL36A-HNRNPH2 USP40 KLHDC3 TMX2-CTNND1 PRIM1 EIF3A MAN1A1 TCEA1P2 ADAMTS6 SLC7A5P2 C6orf89 NUB1 PFKFB2 BLTP2 CNTNAP3P2 KBTBD11-OT1 C1QTNF3 GANAB DLG3 PALM2AKAP2 EPB41L5 BIVM-ERCC5
SH3PXD2B RP11-216L13.21 AC005943.2 KLHDC8B L3MBTL3 PTDSS1 TIMCC PCSK1N FJX1 H2AC25 CTD-3092A11.1 ACSL3 AC138645.1 FZD8 TLN2 PGM1 PRSS56 AC090094.1 WDHD1 RP11-17M15.2 ZNF132 HERC3 COL2A1 CGN HNRNPAB
ZMAT5 FAM234A STK38 ADCK2 CMTR1 CHST10 ANXA6 XPO6 VCP COPA PFKM ST6GAL1 RP11-497H16.7 RP11-321N4.5 TBC1D4 MCM3AP EPOP CEBPA ARVCF NUGGC ACACA TLNRD1 ATP7B IGF2R OSBP
SNX9 RP11-20I23.1 BTRC EHBP1L1 SYTL5 MSX1 DYNC1H1 ANGEL1 NCAPD2 HEY1 H1-0 GPR27 CPT1A MTR STEEP1 IFI27L1 RP11-613M10.8 SAP30L NEK9 TENM3 FZR1 AMDHD2 CPVL KIF24 FAM27E3

Down-regulated or lower (250):
PIGF, SNRPE, GRM2, SRSF11, TMEM182, GABRD, SPDYE10, RP11-1305N21.3, TRAPPC3L, NOP58, SRRM3, KCNV1, CHRNA7, CRMP1, SYT2, FOXD4L3, ZPBP2, CHRNB2, SOX10, SLC35G2, SREK1, PATL2, NOS1AP, ZFAND1, PARP6,
H3-3A, RPL41P2, AEBP1, SH3GL1P1, IL19, RP3-337H4.6, RP11-551L14.7, POU4F2, IFNW1, CEP15, SCN3B, CELF4, RP11-490K7.4, UBAP1L, AP3B2, BLOC1S5-TXNDC5, MBOAT4, TMEM198, SMPD3, DDX56, SLC35F4, TMEM121B, METTL21A, PHF21B, VGF,
ZMYM6, CARINH, MS4A4E, CACNA1B, FAM111B, TIGD7, RP11-157K17.5, PCDH8, GPR158, DPY19L2P2, CCT6A3P, SPINK9, AKAP5, PNISR, HCN3, RP11-296E7.1, CCDC144A, MBNL3, SLITRK1, BCLAF1, ARPC3P1, ST6GALNAC2, WTAP, CEMIP, NKTR,
CHORDC1, ZNG1E, LRP2BP, CYP46A1, LHFPL5, KIAA1586, KRT8P39, GLIS2, SLC8A2, AC024560.3, ANLN, CDH11, MPV17L, SPATA6L, KCNT1, CENPC, ACYP1, RAB25, ST6GALNAC1, XAF1, KLF8, ARHGAP29, CALHM1, CLDN16, CCDC13,
PGBD5, GOLGA7B, CCDC169, AMER3, PYURF, AC008522.1, NPPA, CTD-2349B8.1, PI15, XKR7, ABHD17AP3, VAMP4, CHGA, PPP2R3C, FCRL1, FSBP, VPS29, OTOA, THOC1, RNPS1, MOK, CYP3A7-CYP3A51P, ANGPT2, RIIAD1, NFASC,
ZNF224, BICDL1, ZNG1C, KYNU, AMDHD1, RP11-192H23.4, UNC79, CIDECP1, RP11-430H12.2, ASIC3, RP11-406H23.5, CCNT2, GNG3, CKMT1B, NXNL2, DRC2, BEND6, SPMIP3, RAB39A, SPRTN, RP11-578F21.1, POU5F2, SPATA46, BSN, LSMEM1,
FSD2, CPLX2, APOL6, CPLX1, ANGPTL3, OXTR, CLDN19, CELSR3, B3GALT2, COX20, CLEC18A, RAB28P5, PRH2, LCORL, RTN2, SLC9A4, SEM1, UFD1, RNASE10, CACNB1, MTCL3, CELF3, DISP3, SYP, POTEI,
DISP2, ALG10B, SLX1A, STX1A, SRRM4, CHGB, GCSAML, FCRL5, OR7E162P, ULK4P1, AC097374.2, PSD, ADAMTSL4, PLCH2, MANEA, RP11-290L1.4, CAMK2N2, KIAA0408, CMYA5, LCA5L, RP11-462B18.3, FBXO15, ANAPC4, APOC2, RBMXL3,
CLEC18C, EPPIN, NTPCR, SLC25A36, GLIPR1, RP5-1198O20.5, SPTLC3, PAX5, TM2D3, RP11-1212A22.1, CKMT1A, BBS5, PSMA3, RP11-271K11.5, SLC38A9, SLC16A4, LIPG, MMP24, ACTL6B, CIBAR1, GPR83, MARCHF1, CHRM4, NAALAD2, NPEPL1,
UNC13A, GNG10, RP11-326C3.16, ZDHHC17, ASPHD1, RUNDC3A, CARMIL3, SYT5, BTF3L4, STX16-NPEPL1, CCR6, ZDHHC15, AC092881.1, GALC, MGAT5B, CARMIL2, EIF3CL, KCNC1, AC090958.5, CLEC18B, TMEM145, MOB4, L1CAM, NAPB, ZDHHC11
